Perturbed factor: RBFOX2 (DataSet_02_101)
Organism: Homo sapiens
Source: KnockTF
Method: differential expression after knockdown or knockout of a transcription factor or cofactor; direction is not given

Most changed genes, in the source's order (500):
SAMD9L REEP1 GRAMD2A ADCY4 PODNL1 SHD ABCA12 MDFIC PLCB2 SH2D6 N4BP3 CREB3L1 DNAH6 PLPP2 NAV1 IFI44L PRKCB SLC4A8 TSPAN32 PLD5 BMP7 PRKAR2B PCNX2 FOXH1 PRICKLE2
SEZ6L BCL6B FUT2 FAM174B STIMATE-MUSTN1 DUOXA2 KRT31 CATSPER3 RETREG1 VXN RASA3 KPNA7 ODF2L FAM186B TMEM160 PRUNE2 GLI1 TRERF1 HIVEP3 PRSS23 ABCA9 TM4SF18 EYS ZNF418 SAP25
ATP1A2 NSD1 CNTN1 DCST2 DIO2 CD79A EMILIN3 ANO2 RASGEF1B ADAM8 SPOCK1 TMC1 ANO5 MUC12 ADIG MAPK11 GFAP SLAMF9 COX4I2 HIC1 KEL ANGPT2 HOXA11 ATP2B3 CHST11
DES LSAMP SBK2 NT5M CLIP4 SNORA71B PLCB4 ATP2C2 MUC5B PPP1R1A DAAM2 PCDHGC4 PCDHA11 CELP TMPRSS5 TMEM125 DLEC1 BIN2 GABBR2 VWA5B2 RSPH10B DPYSL5 MATN1 SGSM1 ZACN
LOC100128164 ZDHHC19 CCR7 TSTD1 CNFN FBXL9P FADS6 VNN3P PGLYRP2 PHKG1 VSIG1 SYCP3 MYL11 MAG RTL1 DISP2 GAS6 WT1 DNAH3 LIMCH1 NCALD ZIC5 ADPRH GPR180 KCTD19
KCTD12 NPB HUS1B DNM3 EID3 OBP2A MMP23A NFATC4 NTSR1 IFIT2 EGR2 IL15 SCN3B C5orf47 TRIM31 ANXA1 SCARNA16 JHY SLC22A8 TENT5B ACE TTLL10 ODAPH CCDC136 KLHL13
FOLH1 CHRND FCRLB ZNF595 CLEC4A MAGIX NID2 OCA2 ATP4A SCN4B NRN1L LTB RPH3A RBM20 ACTN3 FXYD3 EPB41L4A MGAM SIGIRR TSPOAP1 MCF2L2 GNAO1 PDE6C HAO1 KLF8
IL10RA DNAH7 NCAN ELMO1 KCNK5 RCAN2 HPSE WFIKKN2 C2CD4A CYP3A43 GUCA2A PILRA HOXC6 HLA-DPA1 KNDC1 GRIN3B HYDIN TAC3 GALNT12 FBXL16 GARIN2 SLC22A4 RHOD H1-4 CHD5
SLC5A10 SLFN13 CC2D2B TNFSF15 ELAVL3 DOHH ACAP1 ACR LOXL1 SHOX2 PLCH2 KRTAP1-1 PCDHGB7 NR1I3 ARHGDIB PSG8 RAET1K STBD1 ICA1 AFM IRF4 DNMT3L TMEM150B SLC25A18 DRD4
RIPPLY1 LILRA2 ESPNL GMFG TECTA PODN UGT2B15 TFF1 TMEM156 EHD2 MPO MEF2C SH2D3C SNPH DGKH ZNF541 HPCA PI15 ARHGAP24 CARD14 CNTN4 FSIP1 TMEM86A CFAP157 FGF19
ABLIM2 GRIK2 VEGFD GFI1B WDR88 MFAP4 NPTX1 RAB40A RASGRP1 CES4A CD34 NLRP11 GALR2 ATL3 CCDC73 DISP3 PCDHA8 H2BC9 LOC400548 GPSM3 MN1 LY96 STPG4 ETV2 LGALS4
EBI3 KLF2 FGD5 CAPN9 PCP2 EBF4 ZFR2 SPTBN5 SLC25A48 KLK2 SATB1 RBFOX2 LAMA1 RAB25 TANC2 PSTPIP1 STAG3 CSF3 LIN28A PRSS30P EFCAB5 CLEC2L GRIN1 WNT7B ATP2A3
SERHL2 GSTA2 CUBN ARTN ADAMTS16 C1QL4 PCDHGB5 LYL1 CLEC10A MST1R TMEM31 SPSB2 FSD1 NLRC4 C1QTNF12 GRIP1 MPP4 CD274 PMEPA1 CBFA2T3 GABPB2 PAOX ARL11 PPM1J SLC45A2
SLC22A13 FSIP2 PCDHGC5 SLC2A1 LRFN4 ISM2 CNTF SYCP2 IL23A MLPH LOXL3 ELN RGS11 ARHGEF10 OR51B4 SPACA9 CCDC38 NME3 INA LYPD6 ANKRD34A SELL RTN4RL2 PDE2A RTN4R
ALDOB KRT39 H2AC15 MIA OSBPL5 RGS17 GMPR MYO1F C20orf144 CD8A CD300A KLHL30 GLOD5 NAALADL2 PXT1 LHFPL5 SLC17A7 KCNN4 PDIA2 CALCRL ITGA2B CTRB2 KRTAP3-1 CTLA4 ZNF320
ADAM11 ALOX12 CDH6 OVOL2 BCL2A1 C14orf39 SLC17A8 MT1A LOC154761 MSMB PDE5A DKKL1 TMEM59L MEFV ZP1 CDKL4 COL28A1 RHEX SOX8 C9orf43 SPOCD1 CIMAP1B C8orf48 LRRC56 HSD17B6
KRT12 DLX3 ZFP36 WDR86 SYT8 EGR3 AQP3 DDC FCGR2A TIE1 TMEM17 GDF1 KCNJ11 ADAP1 PTAFR CDH26 MEI1 SRCIN1 ANOS1 GABRA3 CYP46A1 CDH3 CAMK2A DOCK3 MYH7
SLC35E4 CACNA1F ZNF423 SFRP1 GLRB TSPAN11 GYS2 MYB TEX14 ACVR1C PREX1 VGF COL5A1 FAM194C CD101 ENTPD1 MDH1B FAM171B MUC4 SCUBE3 CACHD1 NTNG1 RASEF GJB2 KRTAP4-4
CDK5R2 MMRN2 DSG4 SAMD12 TDRD6 CCDC87 SLIT3 COXFA4L2 LRRC70 PDCD1 INSC RHCE ZNF470 CYRIA LOC653712 SHISA9 GPR162 LINC03124 CHADL MATN2 NPAS1 DYRK1B ZIC2 PHLDA2 LAMA2
FZD3 GGT5 MED12L GUSBP3 FAM89B CDA ANGPTL3 SLC43A2 CFAP184 POPDC2 SLC16A5 ANTKMT SYNGR3 LRP2 TUBA4B BIRC7 LFNG PCSK1N ENPP4 HCN2 IQCN C9orf152 ZNF850 FAM53A NHERF4
